GSE124774 LPS+IFNy Diabetic Mm BMDMs-Macrophages
Homo sapiens, Enrichr library Diabetes Perturbations GEO 2022

Study: GSE124774
Set type: genes differentially expressed in disease samples or models against controls
Resource: https://appyters.maayanlab.cloud/#/Gene_Expression_T2D_Signatures

Up-regulated or higher (228):
ABCA6, ABHD15, ACOT1, ACOT2, ACOT6, ADCY9, ADD3, ADRB2, AGAP1, ANGPTL2, ANGPTL4, ANKLE1, ANKRD34A, ANLN, ARAP3, ARHGAP18, ARHGAP19, ARHGAP33, ARHGEF39, ARL11, ARMC2, ARRB1, ASPM, ATAD2, ATG9B,
AURKB, BCL6B, BCL7A, BMF, BRSK1, BSN, BUB1B, CARD11, CBFA2T3, CBX6, CCDC15, CCNA2, CCNF, CCSAP, CD101, CD28, CD300LB, CDC20, CDC25B, CDC42EP3, CDC6, CDCA2, CDCA7, CDCA7L, CDK18,
CEBPA, CENPF, CENPN, CEP72, CERK, CGNL1, CHST3, CKAP2, CLSPN, CNNM2, CNR2, CSPG4, CX3CR1, CXCR4, DAGLA, DAGLB, DBP, DCHS1, DENND2C, DEPDC1B, DEPDC7, DIO2, DNMT1, DOCK5, DTL,
DYRK3, E2F2, E2F7, EEF2K, EFR3B, EGR3, ENGASE, ESCO2, ESPL1, EXO1, FADS1, FAM161A, FAM78B, FASN, FBXO5, FBXW10, FGFR1, FLNC, FOXM1, FSBP, GALNT9, GCNT1, GDPD5, GPR162, GPR183,
GPRC5B, HHEX, HIRIP3, IL33R, JAG2, KCNE3, KCNJ2, KIF11, KIF14, KIF15, KIF18B, KIF20A, KIF22, KIF23, KIF2C, KIFC2, KLHL23, LHFPL2, LONRF3, LPAR5, LPIN1, LRIG1, MAP1A, MAP2K6, MAP3K9,
MEF2C, MEX3B, MSH2, MTSS1, MXD3, MYBL2, NANOS1, NAV2, NCAPD2, NCAPG, NCAPG2, NCAPH, NECTIN1, NEK2, NEURL1B, NHERF2, NPAS2, NPAS4, PALD1, PANK1, PASK, PCDHAC2, PCYT1B, PDXK, PELI2,
PGBD5, PIF1, PLAU, PLEKHG3, PLXDC1, PLXND1, POLE2, PPARG, PPFIA4, PRC1, PRKAG2, PXYLP1, RASGRP3, RASSF8, RBM20, RBM44, RECQL4, RFX2, RGS2, RNF144B, RNF150, RRM2, RTKN2, RTN4RL1, SACK1D,
SAPCD2, SBK1, SESN1, SGSH, SKA1, SLC26A11, SLC35G1, SLC37A2, SLC43A2, SLC46A3, SLCO2B1, SLCO4A1, SLIT1, SMAD3, SMPD3, SNX29, SORBS3, SOX4, SPAG5, SPRY3, SQLE, ST6GAL1, STARD4, STARD9, STEAP3,
SUSD3, TACC2, TBC1D31, TCF19, TCP11L2, TFAP4, TLR5, TMEM144, TMEM150B, TMEM37, TNS1, TOP2A, TPCN1, TREML1, TRIM47, TTC39A, TTK, UHRF1, UNG, VASH2, VIPR1, WDR90, WWP1, XKR5, XYLT1,
ZAN, ZBTB16, ZFYVE28
